# CPC006 HT115 6H-trichostatin a-10.0

Organism: Homo sapiens
Source: Enrichr library LINCS L1000 Chem Pert
Set type: genes differentially expressed after treatment with a drug or compound
Resource: https://clue.io/

Up-regulated or higher (74):
ACOX1, AHCYL2, ALAD, ALAS1, ALDH7A1, ALOX5AP, ARHGAP22, ARHGDIA, ARSD, ASB4, ATAD2, BAP1, BAX, BMP3, CAPN9, CCDC144A, CCKBR, CCNA1, CDK10, CDV3, CHMP4A, COCH, CRISP1, CSH1, CYP2E1,
DAPK1, DR1, EN2, EPS8, FAM182B, FBXO24, GHR, GNAI3, GTF2H3, GYG2, ITGB3, JMJD7, KAT7, KHDRBS3, KRIT1, LHX1, LSM14A, MAP2K2, MAP3K4, MARS1, MEIS3P1, MT1G, MTMR7, NBR1, NCAPD3,
NCR3, NPBWR2, NPRL3, NR2F6, NRF1, NRG1, PAGR1, PATJ, PLEC, PLS1, PMP22, PMPCA, PNLIPRP2, POGLUT2, PROS1, PRPF18, PRY, RADX, RARB, SOS2, ST3GAL6, TIMM8A, VCAM1, WWC2

Down-regulated or lower (78):
- ABHD17A (abhydrolase domain containing 17A, depalmitoylase)
- ACOT7 (acyl-CoA thioesterase 7)
- ACTR5 (actin related protein 5)
- AHNAK (AHNAK nucleoprotein)
- AKR1C1 (aldo-keto reductase family 1 member C1)
- ALX3 (ALX homeobox 3)
- AP1M2 (adaptor related protein complex 1 subunit mu 2)
- AQP1 (aquaporin 1 (Colton blood group))
- ATG3 (autophagy related 3)
- ATP12A (ATPase H+/K+ transporting non-gastric alpha2 subunit)
- ATP6V1E1 (ATPase H+ transporting V1 subunit E1)
- BCR (BCR activator of RhoGEF and GTPase)
- BMP5 (bone morphogenetic protein 5)
- CACNA1I (calcium voltage-gated channel subunit alpha1 I)
- CAV2 (caveolin 2)
- CBS (cystathionine beta-synthase)
- CCL5 (C-C motif chemokine ligand 5)
- CCNT2 (cyclin T2)
- CD6 (CD6 molecule)
- CDC23 (cell division cycle 23)
- CDS1 (CDP-diacylglycerol synthase 1)
- CHL1 (cell adhesion molecule L1 like)
- CHPF2 (chondroitin polymerizing factor 2)
- CLASRP (CLK4 associating serine/arginine rich protein)
- CLDN7 (claudin 7)
- CLN5 (CLN5 lysosomal BMP synthase)
- CNDP2 (carnosine dipeptidase 2)
- CNOT4 (CCR4-NOT transcription complex subunit 4)
- CRB1 (crumbs cell polarity complex component 1)
- CSPG5 (chondroitin sulfate proteoglycan 5)
- CTNND1 (catenin delta 1)
- CTRB2 (chymotrypsinogen B2)
- CTSD (cathepsin D)
- DAXX (death domain associated protein)
- DHDDS (dehydrodolichyl diphosphate synthase subunit)
- DLG3 (discs large MAGUK scaffold protein 3)
- DMAC2L (distal membrane arm assembly component 2 like)
- DPY19L2P2 (DPY19L2 pseudogene 2)
- DPYD (dihydropyrimidine dehydrogenase)
- EHD1 (EH domain containing 1)
- EIF1AX (eukaryotic translation initiation factor 1A X-linked)
- ELOVL6 (ELOVL fatty acid elongase 6)
- ERAP2 (endoplasmic reticulum aminopeptidase 2)
- FBN1 (fibrillin 1)
- FGFR2 (fibroblast growth factor receptor 2)
- FXYD7 (FXYD domain containing ion transport regulator 7)
- GAPDH (glyceraldehyde-3-phosphate dehydrogenase)
- GHITM (growth hormone inducible transmembrane protein)
- GINS1 (GINS complex subunit 1)
- GNPDA1 (glucosamine-6-phosphate deaminase 1)
- HFE (homeostatic iron regulator)
- HLTF (helicase like transcription factor)
- HS6ST1 (heparan sulfate 6-O-sulfotransferase 1)
- HUWE1 (HECT, UBA and WWE domain containing E3 ubiquitin protein ligase 1)
- ITCH (itchy E3 ubiquitin protein ligase)
- JADE2 (jade family PHD finger 2)
- LHFPL6 (LHFPL tetraspan subfamily member 6)
- MMP1 (matrix metallopeptidase 1)
- NOP14-AS1 (NOP14 antisense RNA 1)
- NRIP1 (nuclear receptor interacting protein 1)
- NUS1P3 (NUS1 pseudogene 3)
- PHKB (phosphorylase kinase regulatory subunit beta)
- PLSCR4 (phospholipid scramblase 4)
- PPP2R5D (protein phosphatase 2 regulatory subunit B'delta)
- PSMB1 (proteasome 20S subunit beta 1)
- PTPRK (protein tyrosine phosphatase receptor type K)
- RBM6 (RNA binding motif protein 6)
- RECK (reversion inducing cysteine rich protein with kazal motifs)
- RFC2 (replication factor C subunit 2)
- RFX5 (regulatory factor X5)
- RPL18 (ribosomal protein L18)
- SEC22B (SEC22 homolog B, vesicle trafficking protein)
- SLC35F2 (solute carrier family 35 member F2)
- SMNDC1 (survival motor neuron domain containing 1)
- TP53BP2 (tumor protein p53 binding protein 2)
- UBE2L6 (ubiquitin conjugating enzyme E2 L6)
- VAV3 (vav guanine nucleotide exchange factor 3)
- ZWILCH (zwilch kinetochore protein)
